Organism: Homo sapiens
Source: Harmonizome dataset Carcinogenome Chemical Perturbation Carcinogenicity Signatures
Set type: small molecule perturbation
Association: gene-small molecule perturbation associations by differential expression of gene following small molecule perturbation
Measurement: gene expression by L1000 assay

Increased expression (47):
- CYCS (cytochrome c, somatic)
- PPARG (peroxisome proliferator activated receptor gamma)
- MYLK (myosin light chain kinase)
- C2CD2 (C2 calcium dependent domain containing 2)
- MNAT1 (MNAT1 component of CDK activating kinase)
- MAP7 (microtubule associated protein 7)
- TLR4 (toll like receptor 4)
- HERC6 (HECT and RLD domain containing E3 ubiquitin protein ligase family member 6)
- DDIT4 (DNA damage inducible transcript 4)
- SNAP25 (synaptosome associated protein 25)
- CBR3 (carbonyl reductase 3)
- KDM5A (lysine demethylase 5A)
- CHN1 (chimerin 1)
- HOXA10 (homeobox A10)
- MTHFD2 (methylenetetrahydrofolate dehydrogenase (NADP+ dependent) 2, methenyltetrahydrofolate cyclohydrolase)
- PCK2 (phosphoenolpyruvate carboxykinase 2, mitochondrial)
- COL11A1 (collagen type XI alpha 1 chain)
- HERPUD1 (homocysteine inducible ER protein with ubiquitin like domain 1)
- PHKA1 (phosphorylase kinase regulatory subunit alpha 1)
- CCL2 (C-C motif chemokine ligand 2)
- PLSCR3 (phospholipid scramblase 3)
- ABHD4 (abhydrolase domain containing 4, N-acyl phospholipase B)
- GFOD1 (Gfo/Idh/MocA-like oxidoreductase domain containing 1)
- PPP1R13B (protein phosphatase 1 regulatory subunit 13B)
- KLHL9 (kelch like family member 9)
- MTX1 (metaxin 1)
- LTBR (lymphotoxin beta receptor)
- ATP6V0B (ATPase H+ transporting V0 subunit b)
- POLR2K (RNA polymerase II, I and III subunit K)
- PHGDH (phosphoglycerate dehydrogenase)
- NIPSNAP1 (nipsnap homolog 1)
- GPATCH8 (G-patch domain containing 8)
- FOXO4 (forkhead box O4)
- HOXA10-HOXA9 (HOXA10-HOXA9 readthrough)
- PEX11B (peroxisomal biogenesis factor 11 beta)
- TNS3 (tensin 3)
- ABCB6 (ATP binding cassette subfamily B member 6 (LAN blood group))
- ATXN1 (ataxin 1)
- SRFBP1 (serum response factor binding protein 1)
- FCHO1 (FCH and mu domain containing endocytic adaptor 1)
- S100A11 (S100 calcium binding protein A11)
- EIF4EBP1 (eukaryotic translation initiation factor 4E binding protein 1)
- MMUT (methylmalonyl-CoA mutase)
- S100P (S100 calcium binding protein P)
- SLC35B1 (solute carrier family 35 member B1)
- NARS1 (asparaginyl-tRNA synthetase 1)
- EPHA3 (EPH receptor A3)

Decreased expression (56):
- CCNB2 (cyclin B2)
- CD320 (CD320 molecule)
- CDC20 (cell division cycle 20)
- LDHD (lactate dehydrogenase D)
- CASP7 (caspase 7)
- HSD17B11 (hydroxysteroid 17-beta dehydrogenase 11)
- KDM3A (lysine demethylase 3A)
- CHMP4B (charged multivesicular body protein 4B)
- FGFR4 (fibroblast growth factor receptor 4)
- ADI1 (acireductone dioxygenase 1)
- HMG20B (high mobility group 20B)
- SUPV3L1 (Suv3 like RNA helicase)
- SLC35F2 (solute carrier family 35 member F2)
- GDF15 (growth differentiation factor 15)
- HLA-DMA (major histocompatibility complex, class II, DM alpha)
- NVL (nuclear VCP like)
- LSM5 (LSM5 homolog, U6 small nuclear RNA and mRNA degradation associated)
- PLEKHJ1 (pleckstrin homology domain containing J1)
- NGRN (neugrin, neurite outgrowth associated)
- ITFG1 (integrin alpha FG-GAP repeat containing 1)
- ZRSR2 (zinc finger CCCH-type, RNA binding motif and serine/arginine rich 2)
- PKIG (cAMP-dependent protein kinase inhibitor gamma)
- NPDC1 (neural proliferation, differentiation and control 1)
- PCSK7 (proprotein convertase subtilisin/kexin type 7)
- SLC13A2 (solute carrier family 13 member 2)
- PYDC1 (pyrin domain containing 1)
- ILKAP (ILK associated serine/threonine phosphatase)
- CPA2 (carboxypeptidase A2)
- PYY (peptide YY)
- EMC9 (ER membrane protein complex subunit 9)
- OXA1L (OXA1L mitochondrial inner membrane insertase)
- SCIN (scinderin)
- RBPJL (recombination signal binding protein for immunoglobulin kappa J region like)
- CRK (CRK proto-oncogene, adaptor protein)
- HSD17B1 (hydroxysteroid 17-beta dehydrogenase 1)
- NDC1 (NDC1 transmembrane nucleoporin)
- GATA1 (GATA binding protein 1)
- ID2 (inhibitor of DNA binding 2)
- SETD4 (SET domain containing 4)
- CELA3B (chymotrypsin like elastase 3B)
- ZNF586 (zinc finger protein 586)
- KLF1 (KLF transcription factor 1)
- MED9 (mediator complex subunit 9)
- KCNH2 (potassium voltage-gated channel subfamily H member 2)
- LRRC42 (leucine rich repeat containing 42)
- FLNC (filamin C)
- DNAJC17 (DnaJ heat shock protein family (Hsp40) member C17)
- CELA3A (chymotrypsin like elastase 3A)
- MAP2K5 (mitogen-activated protein kinase kinase 5)
- PRLH (prolactin releasing hormone)
- HROB (homologous recombination factor with OB-fold)
- XKR8 (XK related 8)
- PGM5 (phosphoglucomutase 5)
- PTPN9 (protein tyrosine phosphatase non-receptor type 9)
- YJU2 (YJU2 splicing factor homolog)
- DCK (deoxycytidine kinase)

Gene list: CRCGN011_HEPG2_24H:K20
p-chloroaniline 20.1 um perturbation at 24 h in HEPG2 (Carcinogenome)
